# BRD-K92571446_WZ-3105_MDAMB231_3_h_1.11_um

Organism: Homo sapiens
Source: Harmonizome dataset LINCS L1000 CMAP Signatures of Differentially Expressed Genes for Small Molecules
Set type: small molecule perturbation
Association: gene-small molecule associations by differential expression of gene following small molecule perturbation
Measurement: gene expression by L1000 assay

Increased expression (51):
- 1060P11.3
- ABCC3 (ATP binding cassette subfamily C member 3)
- ACSM3 (acyl-CoA synthetase medium chain family member 3)
- APOC1 (apolipoprotein C1)
- BEX1 (brain expressed X-linked 1)
- CA12 (carbonic anhydrase 12)
- CA2 (carbonic anhydrase 2)
- CD53 (CD53 molecule)
- CIAO3 (cytosolic iron-sulfur assembly component 3)
- COMP (cartilage oligomeric matrix protein)
- CXCL12 (C-X-C motif chemokine ligand 12)
- EIF5A (eukaryotic translation initiation factor 5A)
- ENPP2 (ectonucleotide pyrophosphatase/phosphodiesterase 2)
- EPCAM (epithelial cell adhesion molecule)
- GALNT12 (polypeptide N-acetylgalactosaminyltransferase 12)
- GAS6 (growth arrest specific 6)
- GATM (glycine amidinotransferase)
- GPX3 (glutathione peroxidase 3)
- H1-0 (H1.0 linker histone)
- H4C3 (H4 clustered histone 3)
- HLA-DQA1 (major histocompatibility complex, class II, DQ alpha 1)
- HMGCS2 (3-hydroxy-3-methylglutaryl-CoA synthase 2)
- ID4 (inhibitor of DNA binding 4)
- IGF1 (insulin like growth factor 1)
- IL1B (interleukin 1 beta)
- ITGBL1 (integrin subunit beta like 1)
- ITM2A (integral membrane protein 2A)
- ITM2C (integral membrane protein 2C)
- JAM3 (junctional adhesion molecule 3)
- LPL (lipoprotein lipase)
- MAL (mal, T cell differentiation protein (MAL blood group))
- MDK (midkine)
- NDRG2 (NDRG family member 2)
- NPR3 (natriuretic peptide receptor 3)
- PAPSS2 (3'-phosphoadenosine 5'-phosphosulfate synthase 2)
- RNASE6 (ribonuclease A family member 6)
- SCG2 (secretogranin II)
- SELENOP (selenoprotein P)
- SERPINE2 (serpin family E member 2)
- SFRP4 (secreted frizzled related protein 4)
- SLC4A4 (solute carrier family 4 member 4)
- SNAP25 (synaptosome associated protein 25)
- SPINT2 (serine peptidase inhibitor, Kunitz type 2)
- SULT1A1 (sulfotransferase family 1A member 1)
- THBS2 (thrombospondin 2)
- THY1 (Thy-1 cell surface antigen)
- TIMP3 (TIMP metallopeptidase inhibitor 3)
- TMT1A (thiol methyltransferase 1A)
- TSPAN13 (tetraspanin 13)
- TXNIP (thioredoxin interacting protein)
- VCAM1 (vascular cell adhesion molecule 1)

Decreased expression (56):
- IER5 (immediate early response 5)
- FOSL1 (FOS like 1, AP-1 transcription factor subunit)
- LGALS1 (galectin 1)
- BAG3 (BAG cochaperone 3)
- SPRY2 (sprouty RTK signaling antagonist 2)
- ZCCHC2 (zinc finger CCHC-type containing 2)
- DUSP10 (dual specificity phosphatase 10)
- FHL2 (four and a half LIM domains 2)
- CDCA4 (cell division cycle associated 4)
- CEBPB (CCAAT enhancer binding protein beta)
- SACS (sacsin molecular chaperone)
- TM4SF1 (transmembrane 4 L six family member 1)
- YBX3 (Y-box binding protein 3)
- TACC2 (transforming acidic coiled-coil containing protein 2)
- DNMBP (dynamin binding protein)
- BMP4 (bone morphogenetic protein 4)
- DKK1 (dickkopf Wnt signaling pathway inhibitor 1)
- CXCL14 (C-X-C motif chemokine ligand 14)
- RIN2 (Ras and Rab interactor 2)
- GSDME (gasdermin E)
- LDLR (low density lipoprotein receptor)
- CYP1B1 (cytochrome P450 family 1 subfamily B member 1)
- DUSP7 (dual specificity phosphatase 7)
- FZD7 (frizzled class receptor 7)
- BHLHE40 (basic helix-loop-helix family member e40)
- PHLDA1 (pleckstrin homology like domain family A member 1)
- PCDH7 (protocadherin 7)
- WEE1 (WEE1 G2 checkpoint kinase)
- MYC (MYC proto-oncogene, bHLH transcription factor)
- DST (dystonin)
- ADM (adrenomedullin)
- EIF5 (eukaryotic translation initiation factor 5)
- CD44 (CD44 molecule (IN blood group))
- ARL4A (ARF like GTPase 4A)
- SPRR1A (small proline rich protein 1A)
- GNAI1 (G protein subunit alpha i1)
- NOTCH2 (notch receptor 2)
- NUP62 (nucleoporin 62)
- NFKBIA (NFKB inhibitor alpha)
- KANK1 (KN motif and ankyrin repeat domains 1)
- CCNF (cyclin F)
- NRIP1 (nuclear receptor interacting protein 1)
- DUSP4 (dual specificity phosphatase 4)
- BCL6 (BCL6 transcription repressor)
- ZFP36L1 (ZFP36 like 1 zinc finger CCCH-type)
- GEM (GTP binding protein overexpressed in skeletal muscle)
- TIPARP (TCDD inducible poly(ADP-ribose) polymerase)
- CDC25A (cell division cycle 25A)
- LRIG1 (leucine rich repeats and immunoglobulin like domains 1)
- DDIT4 (DNA damage inducible transcript 4)
- ARL4C (ARF like GTPase 4C)
- ADRB2 (adrenoceptor beta 2)
- AHNAK2 (AHNAK nucleoprotein 2)
- DUSP6 (dual specificity phosphatase 6)
- IRS2 (insulin receptor substrate 2)
- DNAJB1 (DnaJ heat shock protein family (Hsp40) member B1)
